# CRCGN009_HEPG2_24H:D21

Organism: Homo sapiens
Source: Harmonizome dataset Carcinogenome Chemical Perturbation Carcinogenicity Signatures
Set type: small molecule perturbation
Association: gene-small molecule perturbation associations by differential expression of gene following small molecule perturbation
Measurement: gene expression by L1000 assay

tris(1-chloro-2-propanyl) phosphate 10.0 um perturbation at 24 h in HEPG2 (Carcinogenome)

Increased expression (25):
- UBQLN2 (ubiquilin 2)
- DYNLT3 (dynein light chain Tctex-type 3)
- ABCC5 (ATP binding cassette subfamily C member 5)
- MINDY1 (MINDY lysine 48 deubiquitinase 1)
- EPHB2 (EPH receptor B2)
- STK10 (serine/threonine kinase 10)
- DIPK1A (divergent protein kinase domain 1A)
- PPARG (peroxisome proliferator activated receptor gamma)
- PRKCH (protein kinase C eta)
- STIMATE (STIM activating enhancer)
- HERC6 (HECT and RLD domain containing E3 ubiquitin protein ligase family member 6)
- IKBKE (inhibitor of nuclear factor kappa B kinase subunit epsilon)
- PRR15L (proline rich 15 like)
- TNIP1 (TNFAIP3 interacting protein 1)
- GARRE1 (granule associated Rac and RHOG effector 1)
- KDM5A (lysine demethylase 5A)
- EVL (Enah/Vasp-like)
- ANO1 (anoctamin 1)
- KIF5C (kinesin family member 5C)
- CCNF (cyclin F)
- GPATCH8 (G-patch domain containing 8)
- ZNF552 (zinc finger protein 552)
- HBG1 (hemoglobin subunit gamma 1)
- CYP2C18 (cytochrome P450 family 2 subfamily C member 18)
- SOCS2 (suppressor of cytokine signaling 2)

Decreased expression (30):
LDHD COG2 DNM1L PEG10 GNAS MAPK13 GADD45A FGFR4 ST6GALNAC2 SMNDC1 CCNB2 OXA1L HMGCS1 FBXL12 UBE3C NT5DC2 SPAG4 CPNE3 CD320 ENOPH1 CCNH TXNDC9 ERBB2 PROS1 ACAA1
NVL CDC20 DKK1 ITGB1BP1 SLC15A2
